Organism: Homo sapiens
Source: Enrichr library LINCS L1000 Chem Pert
Set type: genes differentially expressed after treatment with a drug or compound
Resource: https://clue.io/

Up-regulated or higher (23):
AASS, ANGPT2, APBB2, BABAM2, CDC14B, CDK18, CEP76, DTL, ENPP1, HSPH1, IGHM, KCNF1, MELK, MTMR7, NPM1, NREP, NRG1, PLCE1, PRR5, PTK2B, SNHG20, SYNGR3, TGFBR2

Down-regulated or lower (2):
ZNF862, BMAL1

Gene set: CPC012 MCF7 6H-t5220758-10.0
